LJP005 HS578T 3H-foretinib-3.33
Homo sapiens, Enrichr library LINCS L1000 Chem Pert

Set type: genes differentially expressed after treatment with a drug or compound
Resource: https://clue.io/

Up-regulated or higher (19):
- BASP1 (brain abundant membrane attached signal protein 1)
- CCR7 (C-C motif chemokine receptor 7)
- CDKN1C (cyclin dependent kinase inhibitor 1C)
- CXCL13 (C-X-C motif chemokine ligand 13)
- CXCL9 (C-X-C motif chemokine ligand 9)
- DAPK1 (death associated protein kinase 1)
- DDIT4 (DNA damage inducible transcript 4)
- FBXO21 (F-box protein 21)
- FGFR2 (fibroblast growth factor receptor 2)
- FOLR1 (folate receptor alpha)
- GAS1 (growth arrest specific 1)
- HMOX1 (heme oxygenase 1)
- IGLV3-19 (immunoglobulin lambda variable 3-19)
- LY75 (lymphocyte antigen 75)
- MB (myoglobin)
- MMP12 (matrix metallopeptidase 12)
- MTSS1 (MTSS I-BAR domain containing 1)
- SAT1 (spermidine/spermine N1-acetyltransferase 1)
- TMEM45A (transmembrane protein 45A)

Down-regulated or lower (47):
AREG, ARL4C, CCL20, CCND1, CD59, CLU, CSRP2, CX3CR1, DLC1, DUSP6, EDN1, ENC1, EPHA2, EREG, F3, FABP4, FOSL1, HBEGF, HLA-DQA1, HLA-DQB1, HMGA2, IER3, IFRD2, IGLL1, IL1B,
JUN, LGALS3BP, LHFPL6, LIF, MMD, MYBL1, MYC, PHLDA1, POSTN, PRKACB, PTX3, RFTN1, RGS4, SCG5, SFRP1, STC1, TFRC, THAP11, TLR4, TNFRSF12A, TNFRSF21, TUBB2A
